LJP005 MCF7 3H-CP-724714-1.11
Homo sapiens, Enrichr library LINCS L1000 Chem Pert

Set type: genes differentially expressed after treatment with a drug or compound
Resource: https://clue.io/

Up-regulated or higher (75):
ABCA8, ADD3, CDC50B, CFD, CLU, COBL, COL9A3, CPT1A, DEFB1, DHRS2, DMTF1, DNAJC12, DYRK3, EHD1, EPCAM, FAM107A, FKBP5, FOLR1, FOXO4, FTH1, FYN, FZD5, GABARAPL1, GAL, GRAMD1C,
HOMER1, HOOK2, ID4, IGF2BP2, IGFBP3, ITGBL1, KDM5A, KIF1A, MAP7, MAPT, MATN2, MBP, MEGF9, MTCL1, NINJ1, NPY1R, OGDHL, OLFM4, PCK1, PCOLCE2, PCSK1N, PDCD4, PEG10, PMP2, PPA1,
PRSS21, QDPR, RCAN1, RPS11, SAT1, SCN3A, SCRG1, SDC4, SEL1L3, SELENOP, SFTPC, SLC1A1, SLPI, SNHG14, SORL1, STK39, SYNGR3, TCIM, TJP2, TLR4, TMT1A, TNFAIP6, TSPAN8, UST, WDR1

Down-regulated or lower (76):
- ADORA2B (adenosine A2b receptor)
- ADRB2 (adrenoceptor beta 2)
- APP (amyloid beta precursor protein)
- ARHGDIB (Rho GDP dissociation inhibitor beta)
- ARID4B (AT-rich interaction domain 4B)
- ATF5 (activating transcription factor 5)
- ATP11B (ATPase phospholipid transporting 11B (putative))
- BAX (BCL2 associated X, apoptosis regulator)
- C3 (complement C3)
- CCL20 (C-C motif chemokine ligand 20)
- CD200 (CD200 molecule)
- CD44 (CD44 molecule (IN blood group))
- CD58 (CD58 molecule)
- CDC20 (cell division cycle 20)
- CEACAM5 (CEA cell adhesion molecule 5)
- CELF2 (CUGBP Elav-like family member 2)
- CITED2 (Cbp/p300 interacting transactivator with ED-rich tail 2)
- CNN3 (calponin 3)
- COL15A1 (collagen type XV alpha 1 chain)
- CORO1A (coronin 1A)
- CXCL12 (C-X-C motif chemokine ligand 12)
- DERA (deoxyribose-phosphate aldolase)
- FHL1 (four and a half LIM domains 1)
- FOS (Fos proto-oncogene, AP-1 transcription factor subunit)
- FOXN3 (forkhead box N3)
- H1-0 (H1.0 linker histone)
- H2AZ2 (H2A.Z variant histone 2)
- HLA-DQA1 (major histocompatibility complex, class II, DQ alpha 1)
- HSPA6 (heat shock protein family A (Hsp70) member 6)
- IARS2 (isoleucyl-tRNA synthetase 2, mitochondrial)
- IER5 (immediate early response 5)
- IGHM (immunoglobulin heavy constant mu)
- IGL (immunoglobulin lambda locus)
- LAMP5 (lysosome associated membrane protein 5)
- LAPTM5 (lysosomal protein transmembrane 5)
- LGALS1 (galectin 1)
- LPAR6 (lysophosphatidic acid receptor 6)
- MB (myoglobin)
- MMP11 (matrix metallopeptidase 11)
- MTA1 (metastasis associated 1)
- MYBPC1 (myosin binding protein C1)
- NCK1 (NCK adaptor protein 1)
- NEB (nebulin)
- NID1 (nidogen 1)
- PDLIM5 (PDZ and LIM domain 5)
- PLAC8 (placenta associated 8)
- PLAT (plasminogen activator, tissue type)
- PLXNC1 (plexin C1)
- POSTN (periostin)
- PPIC (peptidylprolyl isomerase C)
- PSMB9 (proteasome 20S subunit beta 9)
- PYCARD (PYD and CARD domain containing)
- RAC2 (Rac family small GTPase 2)
- RFC2 (replication factor C subunit 2)
- RPIA (ribose 5-phosphate isomerase A)
- RTN2 (reticulon 2)
- S100A8 (S100 calcium binding protein A8)
- SCD (stearoyl-CoA desaturase)
- SDC1 (syndecan 1)
- SERPINA1 (serpin family A member 1)
- SFRP1 (secreted frizzled related protein 1)
- SHB (SH2 domain containing adaptor protein B)
- SLC27A3 (solute carrier family 27 member 3)
- SNX7 (sorting nexin 7)
- SPON2 (spondin 2)
- SPRY2 (sprouty RTK signaling antagonist 2)
- SRC (SRC proto-oncogene, non-receptor tyrosine kinase)
- STAP2 (signal transducing adaptor family member 2)
- SULF1 (sulfatase 1)
- TGFB1I1 (transforming growth factor beta 1 induced transcript 1)
- TMC5 (transmembrane channel like 5)
- TRD (T cell receptor delta locus)
- TSPAN4 (tetraspanin 4)
- TTN (titin)
- ZDHHC6 (zDHHC palmitoyltransferase 6)
- ZFAND5 (zinc finger AN1-type containing 5)
